# CPC008 HT29 6H-ncgc00182353-01-10.0

Organism: Homo sapiens
Source: Enrichr library LINCS L1000 Chem Pert
Set type: genes differentially expressed after treatment with a drug or compound
Resource: https://clue.io/

Up-regulated or higher (14):
- AMZ2 (archaelysin family metallopeptidase 2)
- CDHR1 (cadherin related family member 1)
- CRB1 (crumbs cell polarity complex component 1)
- ERLIN1 (ER lipid raft associated 1)
- GUF1 (GTP binding elongation factor GUF1)
- IFNGR1 (interferon gamma receptor 1)
- KCNA2 (potassium voltage-gated channel subfamily A member 2)
- KCND3 (potassium voltage-gated channel subfamily D member 3)
- MTERF4 (mitochondrial transcription termination factor 4)
- NR4A1 (nuclear receptor subfamily 4 group A member 1)
- OR10J1 (olfactory receptor family 10 subfamily J member 1)
- PTK2B (protein tyrosine kinase 2 beta)
- RENBP (renin binding protein)
- WWOX (WW domain containing oxidoreductase)

Down-regulated or lower (6):
BCL6, RETREG2, EN1, AURKA, NALF2, MTCL1
